Gene list: HLA-DRA
Organism: Homo sapiens
Source: Harmonizome dataset LINCS L1000 CMAP CRISPR Knockout Consensus Signatures
Set type: gene perturbation
Association: gene-gene associations by differential expression of gene A following perturbation of gene B
Measurement: gene expression by L1000 assay
major histocompatibility complex, class II, DR alpha. HLA-DRA is one of the HLA class II alpha chain paralogues. This class II molecule is a heterodimer consisting of an alpha and a beta chain, both anchored in the membrane. It plays a central role in the immune system by presenting peptides derived from extracellular proteins. Class II molecules are expressed in antigen presenting cells (APC: B lymphocytes, dendritic cells, macrophages). The alpha chain is approximately 33-35 kDa and its gene contains 5 exons. Exon 1 encodes the leader peptide, exons 2 and 3 encode the two extracellular domains, and exon 4 encodes the transmembrane domain and the cytoplasmic tail. DRA does not have polymorphisms in the peptide binding part and acts as the sole alpha chain for DRB1, DRB3, DRB4 and DRB5. [provided by RefSeq, Jul 2008] (NCBI Entrez Gene Database, 3122)
Link: https://ncbi.nlm.nih.gov/gene/3122

Increased expression (249):
SSBP2 RPS4Y1 AKR1C1 GPX3 AKR1C3 CYP1B1 IPO13 AKR1C2 TMT1A TSPAN4 FLRT3 OLFM4 NPY1R CCL19 DCLK1 ERBB2 LDOC1 ADIRF IRS1 ADAMTS1 LMO3 APOD GSTM3 KANK2 STK39
TNS1 LTBP2 KRT7 CFH SCAND1 RBPMS TPSAB1 CHRDL1 FUCA1 PTGDS RXYLT1 TM4SF4 FGFR3 NR2F2 CLEC3B MTCL1 PLAAT3 DPYSL2 UCHL1 TMEM106B RGS5 TSPYL5 SPINK2 HERPUD1 FIS1
RAP1GAP2 DPYD XPO7 GLUD1 PLXNB2 ACSL1 SCUBE2 PPP1R1A IGFBP5 PHF20 RARRES1 MXRA8 LTBP4 AKR1B10 TGM2 TFPI2 C2CD5 WWOX CHMP4A CYB5R3 GNA11 CPVL TOX3 ACVR1 ID1
CCNB2 PCDH9 IGFBP6 ZSCAN18 CLU WDTC1 COBLL1 PLK1 BAD ATMIN CHN2 STEAP1 COL6A2 LSS GLDC PECR ITIH5 CRISPLD2 ACSL3 FAM13A EFHD2 ALDH2 MAP7 NBPF10 CYFIP2
NACC2 KRAS SKIC2 ZNF217 MAOA TSPAN13 FASN KCNK3 TRIM8 MAGED1 FBLN2 SH3TC1 AOC3 GATA2 SH3BGRL MPRIP SLIT2 ADGRG6 ZMIZ1 ARHGAP29 NUDT11 PLXND1 SMARCA4 ARHGEF40 GNG11
CST3 FADS1 HEBP2 UPF3A ABCA2 VPS51 ARHGAP17 CXCL2 SLC19A2 CFB BAZ2B USP48 GET1 UGDH NT5E GULP1 PDGFRL ISYNA1 KRT19 EIF1AY COL14A1 TBC1D16 TAX1BP3 SASH1 PCP4
CHKB NID2 FXYD2 SOD3 PDPK1 KMT5B KIAA0930 SORD EPS8 ANXA4 TES ADCY9 U2AF2 KRT18 NBEA TUBGCP3 ST18 BCL2L1 SAFB2 PDGFC NEFH BASP1 PRKCZ SLC24A3 AKAP8
TXNDC9 ECHDC3 PKD2 EIF5B LAMB1 PDE10A SLC29A1 G0S2 ATP9A PKP4 NOVA1 MGP PPP1R3C DIP2C PAN2 IFT122 SEPHS1 MET PALLD ITGA7 TMX4 LRRFIP1 INTS1 ZNF532 HMGB1
ITGA8 CHMP6 NCK2 NOTCH2NLA PIEZO1 UNC119B SNAP25 CENPB MZT2A NME3 MS4A6A CPNE1 BRD4 SPOCK1 VCAM1 ZBTB16 AKR1B1 DDR2 SMAD7 CHIC2 EFHD1 MKKS INTS6 PYGB XYLT1
SLC3A1 BCR PENK SFRP1 NR3C1 PTER TRIM28 RTN3 NFIC CPM SORBS3 HHEX HIP1R UGCG CIAO3 NDUFV1 FGF13 TRIOBP INA ZNF274 XPNPEP1 CEP57 P4HTM STK3

Decreased expression (249):
IFITM1, RGCC, XIC, SCGB2A1, MYBPC1, IFI27, PDE4B, IFITM3, TTN, KRT5, ALOX5AP, TNNC1, CLEC2B, TEX10, CXCL8, TNFSF10, ARID4A, NFATC3, CCL4, HLA-DRA, ADM, IFITM2, ACTA1, SIRT3, SLN,
ISG15, LAMP3, MMP12, IFI44L, IFI44, RTN2, SCGB1D2, FABP7, SLC2A5, MYL1, CEACAM1, ABLIM1, IFI16, CARMIL1, IFIT1, CLEC5A, CD74, ANO1, MYL2, FOLR1, CA2, GBP1, MB, CD59, CYTIP,
EGR2, CD69, HLA-DRB1, TFF3, KLHL41, RGS1, TPM3, EGR3, PSAT1, POSTN, EMX2, MPO, PODXL, CSRP3, MYOT, HLA-DQA1, SPINK5, GPM6A, SLC2A3, SLC16A1, NOD2, PPBP, LGALS13, LAPTM5, SET,
CALCRL, ENO3, OLR1, S100A10, TPM4, BAALC, FABP5, GTPBP8, CST1, DLK1, IL1RN, IFIH1, S100A2, SLC7A11, MXI1, LY6D, LCP1, S100A7, MYOZ2, THBS1, CXCR4, MYH2, HLA-B, GPR183, GPM6B,
NCF2, MUC16, GLIPR1, HEY1, TNNC2, CALML5, MFAP2, GOLM1, PSMA1, PRTN3, SRGN, CKM, PLEK, CYP2J2, F2RL1, MSX1, TNNT1, GPR37, GRAMD2B, AQP4, CANX, SMPX, BMP7, CST7, CHRNA1,
ZNF395, CA3, CLDND1, FOSL2, ACTN1, DHRS2, PEA15, DSP, AKAP12, MS4A3, EMP1, CD83, SAMD9, ATP10B, GNA13, SLC39A8, TACSTD2, RELB, SAMSN1, TNNI2, ETNPPL, ITGB3, PALMD, INHBB, SERPINB2,
EVI2A, MYBPC2, TMEM158, POPDC3, GLO1, LINC00623, TREM1, SOX17, RASGRP3, MARCHF3, TNNI1, TUBB2A, MPPED2, FBXO11, PLIN2, ANXA3, DAZAP2, CRABP2, PTPRZ1, BMP4, RAB11FIP1, PLP1, LY96, STAT1, IFIT3,
CEACAM8, TMED9, KLF6, ARG1, MCL1, RANBP9, IGFBP2, RIGI, NPR3, KRT6A, ITGA6, ELANE, ERBB4, CLNS1A, OAS2, BST2, EDN3, SLC1A1, CNN2, RRP12, TCN1, SCGB2A2, HLA-F, NPIPB3, TYRP1,
PRKCQ, MMP10, SERPINB9, HCP5, TSPAN8, GASK1B, B2M, EDNRB, ARHGDIB, KLHDC8A, ATF3, GAD1, GOLT1B, EGFL6, DUSP11, PRG2, TMED10, CAPRIN1, THBS2, WLS, LMO2, PSTPIP2, CD200, CEMIP, EXOC5,
NDP, PDZD2, LAMP5, GUCY2C, FCGBP, TMEFF1, ADORA2B, COL10A1, TARP, PPP1R15A, MEX3D, CHD7, REEP5, GALNT6, PRAME, FCN1, STAT5B, ASAP1, ABCA1, RAPGEF4, RGS4, STXBP6, USP18, LTF
